MCM2 (DataSet_03_161)
Homo sapiens, KnockTF

Method: differential expression after knockdown or knockout of a transcription factor or cofactor; direction is not given

Most changed genes, in the source's order (500):
FGF13, IFI6, NR1D2, NELL2, CLIC3, AGR3, C6orf141, ASCL1, AKR1C3, CYP1A1, SLC39A7, BAX, RAI14, ZBTB41, APOD, BST2, KLK6, NFKBIZ, H2BC4, TGFBR2, PSENEN, TFF3, KLK11, SYDE2, CMPK2,
SCUBE2, ARRDC3, PLEKHH1, FOXI1, SDHAF4, FOXA1, STT3A, EGR2, GHR, CCL26, HAPLN1, ZNF652, KCNE4, H3C2, LOC100190986, PLLP, PSMB9, SGMS1, RRAGB, HMCN1, MUCL1, ANKRA2, ID2, FRAT1, FSIP1,
SYBU, LAMC1, HCP5, CXCR4, SCOC, CDKN1B, IGF1R, GNE, S100A2, CRISP3, MCM2, MALAT1, GABBR2, TAF1A, HPDL, FXYD6, TAF1D, CHMP4B, LRP2, MNS1, PPY2P, UHMK1, RLN2, GDPD1, CAV1,
FMO1, IGDCC4, MAP7D1, FOXA3, SP6, LRFN5, IGFBP6, KIR3DL3, LDHD, SEPTIN1, FKBP10, CALCR, ABCA12, B3GNT8, RASL11A, CD34, MMP9, CST1, P2RX5, FLNA, ZNF513, UCA1, H2AC17, PSMB8, IFI44,
DNM1, CNGA3, STRADB, ELAPOR1, DNAJB6, KLHL13, DNAJB14, RSL24D1, PMS2P4, BBS12, KCTD9, LIF, TUBB2A, FSCN1, CTF1, SGPP1, POLR1G, PRTN3, P2RY6, CALB2, KRT6A, NECTIN4, ADAMTS1, SPAG4, STEEP1,
FAM107B, BLMH, HINT3, FOXO4, H3-3A, CKS2, CHIC2, SULF1, CFAP418, GNPDA1, CPSF1, WASHC4, TTR, RNF43, HECTD3, ZYX, CCNG2, CXCL17, BEND3, COL5A1, VAV3, HSH2D, S100A1, ARHGEF6, GEMIN5,
SOX8, PKD2, BIK, STARD3NL, KIF18A, PNOC, BBX, ROM1, CTHRC1, GYS1, PEX13, ZBTB9, H3C6, DDX4, TLE2, SLC25A21, LDAF1, AMPD2, RRS1, CGN, AMPD3, ABHD14B, CDC25B, TMEM87B, LRP8,
HNRNPL, NPFFR2, CHAC1, ADAMTS15, CRISPLD1, MYH9, HS3ST3A1, FUT1, TRANK1, YPEL3, CHMP5, DONSON, RAVER1, KRT15, MAP3K14, H4C8, ELP2, CLRN3, COXFA4L3, COL3A1, ADAMTSL2, LIM2, PHOX2B, MANEAL, SPDYE2,
CDKN2B, GCNT1, ANKRD52, CPXM1, RPP25, SLC37A3, FLRT1, L1CAM, CCDC86, NBEA, CPNE2, CPOX, TLCD3A, UBE2E2, HACE1, BNIP3L, SULT2B1, PRKCD, GNL3L, CES5A, GRHL3, BACE2, ADGRE5, MC4R, NSF,
KLHL28, RB1CC1, CNTD1, CPE, TFF1, HSF2BP, VTCN1, DBF4, NKAIN1, ZNF185, SGO2, WNT2B, SLC68A1, RBMXL1, LDHAL6A, MCOLN2, CENPE, PLEKHA7, REM1, SGK1, GJA1, SLC1A1, MAP3K12, LOC100133315, H1-2,
SPATA2, SLC16A2, OSCP1, SLC8A2, CCDC134, NR5A1, PLEC, CAB39L, RCBTB1, HIPK4, ZNF100, LYPD1, OSR2, MYOZ1, IGFALS, GCKR, LOC154761, PELP1, KLHL24, TIPARP, DIO1, GPR158, SASH1, GBF1, RARG,
ATXN7L3B, ATP6V0A4, ESF1, FABP2, LTB4R2, PALM3, NFKB1, TBX15, LAD1, ATP4A, PRKY, C1orf210, BLNK, MSC, MAPK8IP2, CAPN12, HES4, MMEL1, NEBL, ENTREP2, PTCD2, TREML2, PKIB, ADGRE1, RBL2,
PGBD4, DFFB, LHX1, EXTL2, ORC1, ABCD4, H2BC17, KMO, ITGA3, EDAR, CYP11B2, IFIT3, C21orf91, TCF7L1, LTK, MINPP1, HERC2, BMP3, BMS1, NOP2, PDILT, ENDOD1, AP1S1, IRX4, PCDHB8,
CBFA2T3, CDK18, CARTPT, DBR1, LAMB1, SLC35A3, NFE2L3, SLC25A1, SAMD9, CRLF3, STIM2, WWC3, TTK, CETN3, SERPINA7, ERAL1, HIGD1A, FHOD3, MAL, SCIN, IPO4, TDRD6, MS4A5, MAD2L2, BAK1,
IFNW1, FKBP9, CASKIN2, ADRA2C, BYSL, ATP2B4, SSC4D, MTCP1, RDH10, RSBN1, TGFBI, EGR1, TPRG1L, PCDH8, NBPF4, GRM6, MAP3K4, MXRA5, BLCAP, UBASH3A, ANXA2P1, ALOX5AP, CDR2L, EIF5A, YTHDF1,
DNAJC3, POLR2J2, ZP4, C3, VPS4A, ERC2, ARHGEF19, MORF4L2, GPR183, SOX18, MPIG6B, NR4A2, B4GALT5, RGS2, ZFAND1, GNPNAT1, OR5I1, PGM2L1, PPP2R1B, NACC1, FAM193A, PLCXD3, ATXN2, EGOT, RPS10P7,
ADHFE1, ACYP1, BEGAIN, RPS11, C10orf55, TMEM150C, KRT9, ZNF566, FHL1, TRPM2, GPRASP3, TDRD12, TGIF2, PDAP1, GPIHBP1, WAS, CD55, SYNGR3, PA2G4, PTTG3P, BSG, LRRC47, OXCT1, AADAT, REN,
PRAMEF10, NRIP1, GIT1, ARHGAP11A, GPR25, WDR47, MAGEA10, RELN, PROC, LCLAT1, C9orf40, IFI27, FAM163A, CXCL12, MED24, CDNF, SH3GL1, PPP1R13L, RAMP3, SERPINI1, NOCT, EHHADH, TRMT6, FSTL3, MED1,
CRYAA, SPINK7, SRM, EVPL, CHCHD10, FKBP1B, BET1, CD1E, FHL2, CBX8, P3H4, PTPRH, MYBL2, CELSR3, TLX1, AMIGO2, RWDD3, SIX2, KIF26A, CDX2, LPIN1, GAST, NDRG4, HEPACAM2, CHST8,
LOC100499194, LOC90246, ISLR2, CRIM1, GPAT3, SPA17, TMEM207, DORIP1, EAPP, SAT1, PCDHA10, KIF12, DMXL2, UGT2B15, PLAC8, PRKRA, PHF11, PWWP2B, TSPAN31, SUCNR1, SACK1E, ANKRD13B, FLT3LG, RAVER2, VN1R4
